# CRCGN015_HEPG2_48H:E08

Organism: Homo sapiens
Source: Harmonizome dataset Carcinogenome Chemical Perturbation Carcinogenicity Signatures
Set type: small molecule perturbation
Association: gene-small molecule perturbation associations by differential expression of gene following small molecule perturbation
Measurement: gene expression by L1000 assay

methenamine 33.49 um perturbation at 48 h in HEPG2 (Carcinogenome)

Increased expression (5):
- UBE2A (ubiquitin conjugating enzyme E2 A)
- LAGE3 (L antigen family member 3)
- HDGFL3 (HDGF like 3)
- ILK (integrin linked kinase)
- DHX29 (DExH-box helicase 29)

Decreased expression (12):
- ENOPH1 (enolase-phosphatase 1)
- NGRN (neugrin, neurite outgrowth associated)
- WASHC4 (WASH complex subunit 4)
- PECR (peroxisomal trans-2-enoyl-CoA reductase)
- RHOB (ras homolog family member B)
- COG2 (component of oligomeric golgi complex 2)
- ALDH1A1 (aldehyde dehydrogenase 1 family member A1)
- RAB4A (RAB4A, member RAS oncogene family)
- PLIN2 (perilipin 2)
- MAPK13 (mitogen-activated protein kinase 13)
- APOH (apolipoprotein H)
- ICAM1 (intercellular adhesion molecule 1)
